Gene list: LJP006 BT20 24H-PI-103-0.12
Species: Homo sapiens
Database: Enrichr library LINCS L1000 Chem Pert
Set type: genes differentially expressed after treatment with a drug or compound
Resource: https://clue.io/

Up-regulated or higher (47):
ABHD4, ADGRG2, ADIRF, AP3S1, CAST, COL1A2, CRIP1, CTSH, CXCL14, DNAJB2, ECM1, FGFR2, FOLR1, FTH1, GAS7, GJA1, GPM6B, GSN, H1-2, HOPX, IDS, KRAS, KTN1, LSM5, MDFIC,
MECOM, MT1F, MT1M, MVP, OLFML2A, PCK1, PLA2G2A, PLAAT4, PLIN2, PSPH, PTPRC, PYCARD, RBP1, RNASE1, RTN2, SAT1, SEZ6L2, SRRM2, SST, TRAPPC6A, UBXN4, YPEL5

Down-regulated or lower (29):
AKAP12, BOP1, BZW2, C6orf62, CASK, CCNE1, CDKN2A, FAM216A, GALNT14, GPI, KRT19, KRT6A, KYNU, MAGEA3, MAGEA6, MUC5B, NRIP1, ODC1, PCDH9, PFKP, RRAGD, S100A2, S100A7, SPRR1A, SPRR3,
SQLE, SRSF6, TFRC, TLCD3A
